Organism: Homo sapiens
Source: Harmonizome dataset LINCS L1000 CMAP Signatures of Differentially Expressed Genes for Small Molecules
Set type: small molecule perturbation
Association: gene-small molecule associations by differential expression of gene following small molecule perturbation
Measurement: gene expression by L1000 assay

Increased expression (34):
AHNAK, AKR1B1, AKR1C3, ASS1, ATP1B3, CDH3, CLDN10, CXADR, DDIT4, DEFB1, DNAJB2, EPHX1, FLNA, FOS, GUSBP11, JCHAIN, KRT16, KRT17, KRT6A, LAMP5, MAOA, NEFH, NEFL, PTGDS, RELN,
RPS11, S100A2, S100A7, SLC35F2, SLC7A1, SLPI, TENT5A, THAP11, TPM2

Decreased expression (49):
1060P11.3, AREG, ARL4C, CCL2, CCND1, CLC, CLDN4, CXCL10, CXCL11, CXCL9, DDC, DUSP6, EFEMP1, EGR2, EPAS1, ETV1, EZR, F5, FILIP1L, FOSL1, GBP1, GEM, HBEGF, HMGA2, HOPX,
IGF2BP3, IKBKE, JUN, KRT23, LTF, MAFF, MAP7, MREG, MYC, NT5E, PALLD, PHLDA1, RAPGEF5, RFTN1, RGCC, SOBP, SOX9, SPRED2, SPRY4, STX1A, TNFAIP6, TRIM2, VEGFA, WLS

Gene set: BRD-K37687095_AZD-8330_HS578T_3_h_3.33_um
